Organism: Mus musculus
Source: Enrichr library RNAseq Automatic GEO Signatures Mouse
Set type: genes differentially expressed between conditions of a GEO RNA-seq study

Up-regulated or higher (250):
Troap, Pola1, Ska3, Traip, Foxm1, Gtse1, Cdca5, Kif4, Ncapg, E2f2, Ccnf, Odc1, Kif20b, Lmnb1, Hirip3, F2r, Ehd4, Hspd1, Uhrf1, 1700025G04Rik, Gins2, H4c2, Bub1b, Kif18b, Top2a,
H2ac11, Tcf19, Kif14, Irf8, H3c1, Kif2c, Birc5, Alyref, Zwilch, HIST1H2AP, Psat1, Fkbp5, Fignl1, Phf19, Ccr5, Pik3ap1, Clspn, Ipo5, Myo1f, Exo1, Rrm1, Cdc45, Tacc3, Kifc1, Arsb,
Ezh2, H2ac15, Cks2, H2bc24, Esco2, Cdca7, Mcm5, H2bc14, Rrm2, Plek, Cd22, Stmn1, Adap1, H3c15, Ttf2, Ccnb1, Hells, Iqgap3, Fancd2, Kif22, Chaf1a, Cdk1, H3c8, Samd3, Mki67,
Anln, Fbxo5, Stil, Asf1b, Mcm6, Nek2, H2ac10, Pole, Prr11, Ube2c, Tk1, Wee1, Pbk, Mad2l1, Tpx2, H2ac12, Casp3, Ncapg2, H1f3, E2f8, Nsd2, Racgap1, Cbx5, Spc24, Smc2,
Cenpa, H3c6, Tedc1, Pimreg, Cenpn, Plk4, Cep55, Ybx3, Mtfr2, Nusap1, Sytl3, H2bc7, H2ac4, Melk, H1f4, Knstrn, Espl1, Spdl1, H3c10, Atad2, Bard1, Katnb1, Plekhg3, Rad54b, H3c3,
Fen1, Sgo1, Chst11, Ckap5, Cdca8, Bspry, Anxa2, Kntc1, Dnmt1, H3c4, Pask, Hmmr, Brca1, Plk1, Shmt1, Cks1b, Lig1, H2bc22, H2ax, Kif11, Pif1, H2bc3, 2610318N02Rik, Atad5, Zbtb32,
H4c6, H2ac8, Vars1, Eomes, Zfp367, H2bc15, Diaph3, Rad54l, Nefh, Il18rap, Pclaf, Dlgap5, BC030867, H3c13, H2bc13, Incenp, Orc1, Mcm4, Cdca2, Nuf2, Ckap2, H2bc8, H2bc18, Mcm3, Spag5,
Ercc6l, Cdca3, H3c11, Shmt2, Depdc1b, Arhgap11a, H2ac6, Mthfd1, Poc1a, H2bc4, Mcm2, Ndc80, H2bc9, Rad51ap1, Mybl2, Parpbp, Ccnb2, Knl1, Chek1, Ccne1, Cenpf, Thop1, Cit, Dhfr, H3c7,
H3c2, Trip13, Gm13237, E2f1, H4c12, Sack1d, Haspin, H1f5, Aqp9, Ect2, Cenpe, Hmgb2, Tfdp1, Pold1, Rad51, Cdkn2c, Ncaph, Aspm, Arhgap19, Kif23, Ccna2, Chtf18, Aurkb, Kif20a, Ckap2l,
Bub1, Dtl, Cdc20, Ttk, Aurka, Runx2, Chsy1, Mis18bp1, Cdc6, Rcc1, H2ac22, Prc1, Cdc25c, Tpi1, Sgo2a, H2bc11, Kpna2, Ticrr, Osbpl3, H1f1, Mcm10, Slamf7, H2bc12, Dek, Kif15

Down-regulated or lower (250):
Irf6, Zfp281, Rab11fip1, Klf13, Kremen1, Alg2, Mgrn1, Faah, Mfhas1, Crebl2, Nxpe3, Rab4a, Smurf1, Ptprf, Ephx1, Tent5c, Snx33, Cnn3, Il6st, Nab2, Arhgef18, Il6ra, Gm11346, Jmy, Fhip2a,
Rnpepl1, Plekha7, Kcnh2, Kat6b, Pecam1, Rflnb, Epb41l1, Acvr1b, Ccr9, Trdc, Tgfbr3, Rab6b, Qprt, Zfp874b, Abca1, St8sia6, Gpr83, Ntrk3, Foxj2, Tmem64, Paqr7, Man1c1, Ypel3, Pacsin1, Nlk,
Nr1d2, Pik3ip1, 2510009E07Rik, Lipe, Selenop, Slc49a4, Dbp, Rnf103, Cbarp, Gpr146, Itpkb, Ttc28, Cd55, Lrrc1, Ldlrad4, Cers6, Maml2, Sgms1, Zfp386, Ccm2, Jrk, Xylt2, Kdm7a, Zfp260, Nipal1,
Patj, Stk38, Tgfbr2, Arrb1, Gprasp1, Zbtb4, Trib2, Trim56, Ldlrap1, Bcl9, Igsf9, Kif1b, Smad4, BC106179, Slc30a1, Pdk2, Cep97, Dyrk2, Adcy6, Lrig1, Ccpg1, Pde4d, Pnpla7, Frat2, Itgb3,
Otud1, Dapk1, Card6, Scml4, Akt3, Nckap5l, St6gal1, Bcl11b, Calcoco1, Cnksr3, Foxn3, Sesn3, Afap1, Mmp15, Lats2, Adamts6, Kdm5b, Mturn, Tbc1d17, Zmym2, Epc1, Sp6, Sec22c, Tbc1d4, Lmbr1l,
Kmt5b, Mtss1, Arhgef11, Gm15280, Rarg, Kdm4b, Rasgrp1, Map3k3, Ift80, Castor2, Zfp719, Pced1b, Xkrx, Maml1, Tent5a, Rnf167, Foxp1, Plekhg2, Ephb6, Zscan2, Orai2, Ifngr2, Znrf1, Map4k3, Arhgap29,
Zfp748, Slc27a6, Sesn1, Insr, Crebrf, Usp28, Foxo3, Pde4b, Slc12a7, Map3k1, 1110032F04Rik, Heca, Zfp763, Lrrc8a, Sertad2, Mylip, Ctdsp2, Rassf2, Slc25a23, Ppm1k, Vipr1, Cyp2d22, Aff4, Frmd6, Pcmtd2,
Ddr1, Camk2b, Rb1cc1, Kcna2, Zbtb7b, Lrrc75b, Myo10, Spsb1, Tet1, Pcmtd1, Atp9a, Lrrc32, Glcci1, Map3k14, Pitpnc1, Retreg1, Mxd4, Espn, Igf1r, Zhx2, Ggt5, Zfp623, Actn1, L1cam, Zfp652,
Inpp4a, Klhl24, Ezh1, Smad7, Zfp12, Med13l, Lef1, Itga6, Dag1, Zfp318, Il7r, Cacna2d4, Prkcz, Matk, Klhl3, Dennd11, Jakmip1, Arhgap20, Ppp1r3f, St8sia1, Micall1, Fbxo32, Rcan3, Peli1, RP24-560O24.2,
Tspan32, Rnf19a, Mex3b, Zfp831, Ttyh3, Nrip1, Stard5, Sall2, Fgd3, Gprc5b, Bach1, Klf3, Inpp5f, Pvr, Sqor, Pgap1, Bach2, Smurf2, Calcrl, Slc12a6, Phf1, Ski, Tbc1d30, Tmem181b-ps, Cacnb1

Set: Donor T-Cells Day Bmt GSE144588 3
Study: GSE144588
